Organism: Homo sapiens
Source: Enrichr library L1000 Kinase and GPCR Perturbations
Set type: genes differentially expressed after knockdown, knockout, mutation or overexpression of the named gene
Resource: https://clue.io/

Up-regulated or higher (300):
CASS4 ACKR5 PRAMEF11 SLC35F5 METTL16 ZMYM6 ZNF614 SLC14A2 DNAI2 XCR1 SOX30 VAC14 PCYT1A OSBPL11 TCEA2 MVB12B PEX16 FFAR3 FOXE3 TESPA1 ROCK1 THAP3 UBE2A TRPC2 HPS1
PRKAA2 MPL ZNF174 RGR PCYT1B GGT5 ZNF225 PHEX PRICKLE3 KCND1 MSH3 BRCC3 PLEKHG3 NUS1P3 ZNF180 KCNH1 ZNF518A ABL2 SAMD4B CCKAR HRH2 SPIN2A COPA ATP11A SH2D3A
ZNF696 TTC22 AFF4 YWHAH-AS1 RXFP3 MARK2 TIMM50 ZNF335 TIMM8A AKT2 IL27RA POLR3E DHX38 C2CD3 LOC100131532 P2RX2 MAU2 WDR59 MTHFSD C3orf36 GPATCH2L RND3 NEMP1 GRK4 NCKIPSD
TTLL5 UBXN1 RGCC MAP2K7 VPS16 SSX7 ATXN2 SOS2 GPR32 PAX4 NEU2 LINC00652 FBXO22 TOX4 STK4 IL17A FOXD2 LAMP2 CHM TAF7L MOB1A ZFX CCT8L2 MED12 DTX2
RBM12B-AS1 FAAP24 CEP104 BTN2A2 FKRP ROBO4 DMWD NFKB2 LBX1 CNTNAP3B MEAK7 HNMT AGBL2 SNTB2 MAPK8 DLEC1 SCRN3 PRKCE PVT1 MR1 GABPA GHSR RNF31 EDC3 SEC14L3
CD84 FBXW10B NR6A1 NPHP1 CYTH2 STRN PRKCA ZNF695 CARD9 DSTNP2 PDPR MC3R HECW1 DDB1 NECAP2 ARFGEF2 PDE1C URB1 PSMF1 ADM GON4L GPATCH1 ITPKC DNAJB12 DRD2
C3orf18 NIPAL3 NPHP4 CTAGE11P VIM TRNAU1AP GLYR1 LRRC23 NTN1 POFUT2 DIPK2B GPR157 TSNAXIP1 PRO2964 TRADD SLC49A3 COG7 ATXN8OS METTL4 POU3F3 MC2R PART1 AVPR1A TBX2 ABCD4
TRPV5 SHANK2 TRIM23 OR1D2 FRY LRRC37BP1 TACR1 PHF1 GFOD2 KIAA0509 PBOV1 MCM3AP TFE3 SS18L2 CA5BP1 HCG4B PXN LOC100131298 SAR1B PRDM10 POLR1F TINAGL1 MMP27 CEBPB PIERCE1
NME7 RABEP1 FSCN2 PHAF1 ZMYM1 ZC2HC1C NOP10 SLC35A2 GNA13 DSTYK SARS1 RBBP9 HS6ST1 ZFHX2 SEMA7A CHRNA6 MED25 ZNF473 HES2 RAB33B SIRT4 IL9R LOC100093698 PRDM11 ZNF79
C5AR2 GART SYT12 KLK15 GBX1 SLC2A4 CCDC93 CHAT SLC12A4 NEU3 R3HCC1L NCR2 RAB3GAP2 XRCC1 EFCC1 SLC7A5 KLHL20 EXOC7 GCNT2 PDK3 IFT25 SLC38A12 SNX29P2 IKBKE SATB1
TIMP1 MINDY2 WNT1 ARK2N OPRD1 NPY2R XYLB NUDT7 FCGR1A ATXN3 CRYBA4 ACOX1 NEK11 RALGDS OR2F1 TRHR VWA8 RNF6 ENOX2 LOC647070 SWAP70 SLC19A4P TUBGCP2 HTR1D HUWE1
GNG5 SP1 PPP4R4 EIF2B2 HNRNPUL1 EFR3B ZNF41 TTLL4 BMP8A SUPT20H CDC25C FLJ13224 GPR3 MACO1 LLPH RXRB FAM86C1P NUMB ELOA2 ARMCX4 CNGB1 ARHGAP6 VDR ANXA2P1 WNT3

Down-regulated or lower (300):
SPATA31C2 COL19A1 ADCK2 ADAMTS7 PKMYT1 GSG1 SYNCRIP ZPBP U2SURP FSTL4 SSTR1 B3GNT4 GRM4 DAB1 CMTR1 PPP2R5B TAS2R4 RBP3 KCNAB3 FAM114A2 EIF2B5 AMELY IFNA7 TMEM50A UBE2L3
PSMD2 CSPG5 CRYBB2 AUP1 KRT38 LARGE1 PRKACG SDF4 CHRD GRM1 PPIL2 NPTX2 ZNF384 OR1E1 GYPB PRPF18 RGS2 CPNE6 RPIA MCF2 THRA NOL12 KIR2DL1 ZNF358 CENPM
NMT1 EZH2 RPH3A KRT35 SLC25A44 GUCA1B ADRB3 GRIN2C RPS20 GABRA3 PUS1 GPX5 RPL7A RPL24 HTR6 DDIT4 CDK1 MAK16 USP22 ACADS LRRN2 RHBDD3 ANKLE2 OSBPL7 RPL37
TUBA3C CCIN EYA3 GABRA6 LAGE3 AGK SETDB1 CRHR2 ACRV1 CHRNE ADAM20 DIO3 ADGRG3 PRKN PDZD7 RPS6 DNMT1 SHCBP1L RPS15A KEAP1 ACTL7B OR7C1 MYC NUP54 PPP4C
UBA52 MKRN7P ARF5 RPS23 ACSBG2 AAGAB EXTL1 MFAP3 JPH2 PMF1 ITGB1 DOHH OPRL1 GNPDA1 CAMK2B TMSB4Y TRPM2 ZNF337 PLSCR2 RPS13 PES1 TSBP1 RPS29 DGCR11 SLC9A5
BRAP MPPED1 IRGC UBE2N DDX23 CACNA1I SHH ADAM22 COLQ RPS12 IL19 DDX1 DNM1L PSG11 ABCB8 ELSPBP1 KIR2DL5A SPDEF BFSP2 ZNF205-AS1 DNAJC11 PAX3 HOXA2 TARDBP DVL1
LIG3 VIPR2 BCL2L14 SCN2B LMAN2 FAM32A ZP2 ZNF613 TRPM3 SLC12A9 NDUFA9 BTBD7 CUL2 CHAF1B NOS2 RPL27 ADRA1D PAX7 APAF1 DCAF1 GTF2A2 KCNN1 COPS7A SLC28A2 CTAGE1
NR0B1 RAB2A AKAP3 MYEF2 RPL39 PTGDR CDH8 PCDHA5 FPGS IFNA1 RPL13A HPS4 KRI1 RTN2 ZNF484 ONECUT1 RRP8 CHRM2 PIWIL2 KCNK7 ZCWPW1 GSTT4 MED16 FASTK FBXO24
FASTKD2 LEMD3 TMEM11 CBX5 RPS15 NUDCD3 GP6 NPPB INSL6 RPL6 CRX EIF4E TRMT9B LOC100294145 PLA2G2E ASIC3 PCCB ZFR2 VN1R1 PPFIA4 HERC3 PODXL2 MIR600HG SFSWAP FASTKD4
AKAP5 CYP2U1 TAP2 PIN1P1 CABP2 OCLM FUT7 HNRNPH3 CREBZF TUBA3D KSR1 CHTOP MKRN3 ADCY6 RBM8A DCC IMPG2 STK11 STK38 PCDHB12 RECQL5 SYNGR1 TMCO1 ADD2 SPTB
RPS28 CST8 HNRNPDL ALG6 HNRNPD DEFB126 GRIP1 TBR1 MNMIP1 DUSP13B LOC100129648 KDSR DDX56 PGLYRP1 SNTG2 MYL7 DDX47 PTPRS KRT32 EWSR1 ADRA1A OXCT2 PATZ1 TMEM151B GUCY2D
CDX4 POU5F1P4 TARBP2 H3C6 CHAF1A TSC22D2 PKD2L2 TNNI3K COPS7B TNKS CDK11A LCOR ABCC8 GNB5 NPTXR KCNA5 SGSM3 CYLC1 RPS3 RPL17 RPN1 SPACA1 CRTC1 TBL1Y ADAM18

Gene list: SCNN1A knockdown 96h HCC515
